Gene list: 18β-Glycyrrhetinic acid_SHP-77
Species: Homo sapiens
Database: Harmonizome dataset Tahoe Therapeutics Tahoe 100M Perturbation Atlas
Description: 18β-Glycyrrhetinic acid perturbation in SHP-77 cell line (Tahoe Therapeutics)
Set type: drug perturbation
Association: gene-drug perturbation associations by differential expression of gene following drug perturbation
Measurement: gene expression by RNA-seq

Increased expression (100):
- NALF1 (NALCN channel auxiliary factor 1)
- MT2A (metallothionein 2A)
- STC1 (stanniocalcin 1)
- GPC6 (glypican 6)
- IGFBP2 (insulin like growth factor binding protein 2)
- NRG1 (neuregulin 1)
- ENO1 (enolase 1)
- HSP90AA1 (heat shock protein 90 alpha family class A member 1)
- PTCHD4 (patched domain containing 4)
- SMYD3 (SET and MYND domain containing 3)
- RPS3 (ribosomal protein S3)
- KCNB2 (potassium voltage-gated channel subfamily B member 2)
- CACNA1D (calcium voltage-gated channel subunit alpha1 D)
- NBEA (neurobeachin)
- MAP1B (microtubule associated protein 1B)
- IGFBP5 (insulin like growth factor binding protein 5)
- KCND2 (potassium voltage-gated channel subfamily D member 2)
- GPC5 (glypican 5)
- TMSB4X (thymosin beta 4 X-linked)
- PEX5L (peroxisomal biogenesis factor 5 like)
- IFI6 (interferon alpha inducible protein 6)
- ASCL1 (achaete-scute family bHLH transcription factor 1)
- PITPNC1 (phosphatidylinositol transfer protein cytoplasmic 1)
- CHGA (chromogranin A)
- TSHZ2 (teashirt zinc finger homeobox 2)
- EFNA5 (ephrin A5)
- RIT2 (Ras like without CAAX 2)
- INHBA (inhibin subunit beta A)
- PCDH9 (protocadherin 9)
- NSMCE2 (NSE2 SUMO ligase component of SMC5/6 complex)
- NKAIN2 (sodium/potassium transporting ATPase interacting 2)
- SCG3 (secretogranin III)
- STAT1 (signal transducer and activator of transcription 1)
- NPAS3 (neuronal PAS domain protein 3)
- RACK1 (receptor for activated C kinase 1)
- SGIP1 (SH3GL interacting endocytic adaptor 1)
- RPL11 (ribosomal protein L11)
- IRS2 (insulin receptor substrate 2)
- ALCAM (activated leukocyte cell adhesion molecule)
- ZBTB20 (zinc finger and BTB domain containing 20)
- GRB10 (growth factor receptor bound protein 10)
- RPLP0 (ribosomal protein lateral stalk subunit P0)
- ARHGAP5 (Rho GTPase activating protein 5)
- LSAMP (limbic system associated membrane protein)
- ANP32B (acidic nuclear phosphoprotein 32 family member B)
- EYA2 (EYA transcriptional coactivator and phosphatase 2)
- ADGRL2 (adhesion G protein-coupled receptor L2)
- PRRC2C (proline rich coiled-coil 2C)
- GRIK1 (glutamate ionotropic receptor kainate type subunit 1)
- IMMP2L (inner mitochondrial membrane peptidase subunit 2)
- SDK1 (sidekick cell adhesion molecule 1)
- HIPK2 (homeodomain interacting protein kinase 2)
- PAEP (progestagen associated endometrial protein)
- RGS7 (regulator of G protein signaling 7)
- CREB5 (cAMP responsive element binding protein 5)
- PEG10 (paternally expressed 10)
- KCNMB3 (potassium calcium-activated channel subfamily M regulatory beta subunit 3)
- HMGB3 (high mobility group box 3)
- NSUN6 (NOP2/Sun RNA methyltransferase 6)
- DACH1 (dachshund family transcription factor 1)
- NR2F1 (nuclear receptor subfamily 2 group F member 1)
- ATP2B1 (ATPase plasma membrane Ca2+ transporting 1)
- CNTNAP5 (contactin associated protein family member 5)
- XRCC5 (X-ray repair cross complementing 5)
- FOS (Fos proto-oncogene, AP-1 transcription factor subunit)
- PLCB1 (phospholipase C beta 1)
- SNTG1 (syntrophin gamma 1)
- DST (dystonin)
- RPS12 (ribosomal protein S12)
- EPHA6 (EPH receptor A6)
- F2RL3 (F2R like thrombin or trypsin receptor 3)
- KIAA0825 (KIAA0825)
- ADARB2 (adenosine deaminase RNA specific B2 (inactive))
- DENND4A (DENN domain containing 4A)
- SCG2 (secretogranin II)
- TCF12 (transcription factor 12)
- CALCA (calcitonin related polypeptide alpha)
- RIMS2 (regulating synaptic membrane exocytosis 2)
- ARHGAP9 (Rho GTPase activating protein 9)
- BIRC6 (baculoviral IAP repeat containing 6)
- RPS21 (ribosomal protein S21)
- ST18 (ST18 C2H2C-type zinc finger transcription factor)
- MDGA2 (MAM domain containing glycosylphosphatidylinositol anchor 2)
- RDX (radixin)
- SLC35F4 (solute carrier family 35 member F4)
- YME1L1 (YME1 like 1 ATPase)
- DGKB (diacylglycerol kinase beta)
- DCAF13 (DDB1 and CUL4 associated factor 13)
- RPS27 (ribosomal protein S27)
- SUPT16H (SPT16 homolog, facilitates chromatin remodeling subunit)
- CARD18 (caspase recruitment domain family member 18)
- SVIL (supervillin)
- ZBTB7C (zinc finger and BTB domain containing 7C)
- GMDS (GDP-mannose 4,6-dehydratase)
- ROCK2 (Rho associated coiled-coil containing protein kinase 2)
- VPS13C (vacuolar protein sorting 13 homolog C)
- TRIP12 (thyroid hormone receptor interactor 12)
- IMMT (inner membrane mitochondrial protein)
- TOX (thymocyte selection associated high mobility group box)
- ELL2 (elongation factor for RNA polymerase II 2)

Decreased expression (100):
- PDE10A (phosphodiesterase 10A)
- HSP90B1 (heat shock protein 90 beta family member 1)
- PTMA (prothymosin alpha)
- TENM1 (teneurin transmembrane protein 1)
- VGF (VGF nerve growth factor inducible)
- GAPDH (glyceraldehyde-3-phosphate dehydrogenase)
- HNRNPA2B1 (heterogeneous nuclear ribonucleoprotein A2/B1)
- SNAP25 (synaptosome associated protein 25)
- RERE (arginine-glutamic acid dipeptide repeats)
- RPS25 (ribosomal protein S25)
- RPLP1 (ribosomal protein lateral stalk subunit P1)
- RBM39 (RNA binding motif protein 39)
- POLR2A (RNA polymerase II subunit A)
- ASH1L (ASH1 like histone lysine methyltransferase)
- MCL1 (MCL1 apoptosis regulator, BCL2 family member)
- TFCP2 (transcription factor CP2)
- CDK8 (cyclin dependent kinase 8)
- RAB1A (RAB1A, member RAS oncogene family)
- HSPA5 (heat shock protein family A (Hsp70) member 5)
- IGF2 (insulin like growth factor 2)
- SEPTIN7 (septin 7)
- RPS6KC1 (ribosomal protein S6 kinase C1)
- FTL (ferritin light chain)
- TPR (translocated promoter region, nuclear basket protein)
- LOC112694756 (uncharaterized LOC112694756)
- MED13L (mediator complex subunit 13L)
- RPS6 (ribosomal protein S6)
- DENND1A (DENN domain containing 1A)
- AFF1 (ALF transcription elongation factor 1)
- PHIP (PHIP subunit of CUL4-Ring ligase complex)
- CCT6A (chaperonin containing TCP1 subunit 6A)
- RPS20 (ribosomal protein S20)
- CA8 (carbonic anhydrase 8 (inactive))
- RAN (RAN, member RAS oncogene family)
- PIAS2 (protein inhibitor of activated STAT 2)
- PCBP3 (poly(rC) binding protein 3)
- GNAS (GNAS complex locus)
- HSD17B12 (hydroxysteroid 17-beta dehydrogenase 12)
- HIVEP2 (HIVEP zinc finger 2)
- NCAM1 (neural cell adhesion molecule 1)
- ZSWIM6 (zinc finger SWIM-type containing 6)
- FOXK1 (forkhead box K1)
- RPL38 (ribosomal protein L38)
- IARS1 (isoleucyl-tRNA synthetase 1)
- FNDC3B (fibronectin type III domain containing 3B)
- FUS (FUS DNA/RNA binding protein)
- RPS10 (ribosomal protein S10)
- RPS23 (ribosomal protein S23)
- ARID4B (AT-rich interaction domain 4B)
- TENT5A (terminal nucleotidyltransferase 5A)
- PDIA3 (protein disulfide isomerase family A member 3)
- VAV2 (vav guanine nucleotide exchange factor 2)
- NRDC (nardilysin convertase)
- BPTF (bromodomain PHD finger transcription factor)
- HSPH1 (heat shock protein family H (Hsp110) member 1)
- PJA2 (praja ring finger ubiquitin ligase 2)
- ATF6 (activating transcription factor 6)
- HELZ (helicase with zinc finger)
- TTLL10 (tubulin tyrosine ligase like 10)
- SLC7A2 (solute carrier family 7 member 2)
- ARIH1 (ariadne RBR E3 ubiquitin protein ligase 1)
- RPLP2 (ribosomal protein lateral stalk subunit P2)
- MKI67 (marker of proliferation Ki-67)
- KDM2A (lysine demethylase 2A)
- SNX13 (sorting nexin 13)
- RPL37A (ribosomal protein L37a)
- CUL3 (cullin 3)
- AGO3 (argonaute RISC catalytic component 3)
- DNAJA1 (DnaJ heat shock protein family (Hsp40) member A1)
- SETX (senataxin)
- PBX3 (PBX homeobox 3)
- NFAT5 (nuclear factor of activated T cells 5)
- ERRFI1 (ERBB receptor feedback inhibitor 1)
- KDM3A (lysine demethylase 3A)
- AGAP1 (ArfGAP with GTPase domain, ankyrin repeat and PH domain 1)
- RHEB (Ras homolog, mTORC1 binding)
- RRBP1 (ribosome binding protein 1)
- PSME4 (proteasome activator subunit 4)
- GFPT1 (glutamine--fructose-6-phosphate transaminase 1)
- PDS5B (PDS5 cohesin associated factor B)
- G2E3 (G2/M-phase specific E3 ubiquitin protein ligase)
- MSI2 (musashi RNA binding protein 2)
- KDM6A (lysine demethylase 6A)
- STRBP (spermatid perinuclear RNA binding protein)
- BDP1 (BDP1 general transcription factor IIIB subunit)
- RPL17-C18orf32 (RPL17-C18orf32 readthrough)
- FTH1 (ferritin heavy chain 1)
- EP400 (E1A binding protein p400)
- RPL19 (ribosomal protein L19)
- ZCCHC7 (zinc finger CCHC-type containing 7)
- HDAC8 (histone deacetylase 8)
- EIF2S2 (eukaryotic translation initiation factor 2 subunit beta)
- HSPA9 (heat shock protein family A (Hsp70) member 9)
- RSRC1 (arginine and serine rich coiled-coil 1)
- RPS17 (ribosomal protein S17)
- RAB22A (RAB22A, member RAS oncogene family)
- CAMTA1 (calmodulin binding transcription activator 1)
- SEMA4B (semaphorin 4B)
- DNAJC1 (DnaJ heat shock protein family (Hsp40) member C1)
- PRKDC (protein kinase, DNA-activated, catalytic subunit)
